Consequences Splice Myelodysplastic Syndromes GSE128429 2
Homo sapiens, Enrichr library RNAseq Automatic GEO Signatures Human

Study: GSE128429
Set type: genes differentially expressed between conditions of a GEO RNA-seq study

Up-regulated or higher (250):
ABCC13 ABCC4 ABI2 AC005077.14 AC255361.1 ACVR2B ADAMTS7P1 ADAT1 ADGRB1 ADGRE4P AFAP1L2 AGO2 AHI1 AKAP19 AL136097.1 ALG1L13P AMOT ANK3 ANKRD20A1 AOC1 AP003419.11 APOL1 APOL3 ARR3 ASNS
ATN1 ATP5F1AP3 B3GALT1 BACE2 BANK1 BBC3 BBS12 BCAT1 BNC2 BRSK2 C12orf60 CALCOCO1 CAMK1D CAPN12 CBS CBX7 CCDC141 CCDC3 CCR3 CD226 CDC42EP1 CDK15 CEL CFAP161 CH17-5A7.1
CHAD CHN1 CNN3 COBLL1 COL15A1 COL5A1 COL6A4P2 CREB3L1 CROCC2 CSPG4P10 CTC-281F24.5 CTC-756D1.1 CTSF DAB2 DCP1B DEPP1 DNHD1 DNM1P51 DROSHA DTX3 DYNLT2 EDA2R EHD3 EIF1AY ELN
EML6 ENDOD1 ENO2 EPX ERFE ERVFRD-1 ERVMER34-1 ESPNL ESR2 FAM27B FAM27E3 FAM30C FGFR4 FLT4 GALNT5 GAREM2 GDF15 GFUS GNAI1 GNG11 GPC1 GPR19 GRAP2 GRIN1 GSDME
H2AB1 H2AC19 H2BC7 H3C10 H3C12 H4C11 H4C8 HERC2P10 HERC2P2 HERC2P4 HERC2P5 HERC2P8 HERC2P9 HES6 HNRNPA3P6 HOXA10 HOXA6 HOXA9 HOXB3 HOXB5 IFIT5 IGF2BP2 IL12RB2 IL13 IL33R
IL5RA IL9R INTS4P1 ISG20 KIAA2012 KIF26A KIF5A KLC2 KLHL13 LANCL3 LDLRAD2 LINC02210 LONRF2 LPIN1 LPIN2 LRRC37A LRRN2 MAL MARCHF2 MBNL2 MCM3AP MEIS1 MICD MICU3 MSL3B
MT-ATP8 MTA3 MTURN MVD MYEF2 MYO18B NEBL NPR2 NT5E NUTM2E OR7E7P OSBPL6 PATJ PDE9A PDGFC PDK2 PGF PKN3 PLA2G6 PLPP7 PLXNA1 PODXL2 PRG2 PROZ PRSS33
PSD2 PTH2R PTK7 PTPN4 PTPRS RAB27B RAB6B RAP1GAP RBPMS RGPD1 RHEX RIC3 ROCK1P1 RP1-34B20.21 RP1-34B20.4 RP11-1212A22.1 RP11-152F13.13 RP11-195B21.3 RP11-383F6.1 RP11-420K14.3 RP11-432B6.3 RP11-540B6.2 RP11-582E3.4 RP11-62H7.2 RP11-704M14.2
RP11-844P9.2 RP13-228J13.6 RP13-608F4.5 RPL23AP42 RSAD2 RUNDC3A RYR2 SACK1A SCGB3A2 SDHAP3 SEMA7A SERPINI1 SIAH2 SIRAL2 SLC16A10 SLC25A23 SLC25A27 SLC6A19 SLC7A5 SOCS2 SOD1 SPAG6 SSBP2 STX2 STYK1
SUMO1P1 SYBU TBXA2R TEAD1 TECTA THNSL2 TM7SF2 TMEM140 TMEM233 TMPRSS13 TNIK TNRC6B TUBG2 UGT2B11 USP9Y WNK1 WSCD1 WWC3 ZC3H12B ZFP90 ZNF175 ZNF185 ZNF37BP ZNF816-ZNF321P ZSCAN18

Down-regulated or lower (250):
CTSA MAN2B1 DEFA8P M1AP GALNS GNG5 MTND1P23 POGK CPM VAT1 FAM78A AZU1 LRP3 SLC34A1 PGAM1 LAMP5 RP11-777B9.5 AP3B1 RNF41 SOWAHD NRN1 SERPINB1 B9D2 PSAP TESMIN
TRMT6 RAB13 IL31RA ZNF787 CFP GRN CST7 TMEM87A ASGR2 ALDH2 EVA1B CFL1 RAB3D SLC22A31 ERP44 FCGRT AC129492.1 ANXA2 HYAL3 ANXA11 MACROH2A1 GSR ADISSP ITGA7 PAPSS1
MAP7D2 NRROS RAB32 WDR37 BLCAP GLTP CHP1 SLC28A3 PIGT LPO AGPAT2 RIN1 ANKMY2 CILP2 B4GALT5 ATP6V0D1 SAT2 FHL3 HK2 SLC31A2 TBX1 TIMP2 LAMP2 RNF114 CNIH4
NHERF4 MLX HEXA SNAI3 GPBAR1 EMC10 AP1S2 ANXA1 NHERF1 STAC3 PGK1 PROK2 SUMF2 CAVIN3 PRRG4 ACTB ARHGAP1 C17orf58 UBTD1 ALDOA CRTAP ETHE1 SSR1 PKM ASGR1
MAPKAPK3 CITED4 SEC11A CHRAC1 PKP2 SNX30 HTRA4 GPI ENO1 PIWIL4 MPO PRKCSH SFRP1 BCAP31 CHRNB1 FBP1 SLC17A5 CNN2 RNASEK SLPI DEFA4 APMAP FAM20C DEGS1 PGD
ZYX EIF4EBP2 CACNA2D3 BUB1B-PAK6 MTDH PXK SERPINB8 MYDGF TWF2 ELANE TBC1D1 RABIF CREB3L2 ERLIN1 CEBPA MAP1S LGALS4 TBC1D13 FOLR3 P2RY2 RP11-286N22.8 PHAF1 TM9SF2 AC004057.1 QPCTL
ROGDI NRG1 FEZ2 GM2A CBFB PGLS CD63 PDXK SGPL1 YWHAB P4HB SRSF9 COLGALT1 SLC7A7 DAQB-143M3.10 IFNAR2 CGAS TRNP1 CLIC1 CAPNS1 GHDC RDH5 TRGC1 CTSD TMBIM6
ADPGK RNH1 GAPDH KCTD12 GRAMD1B MS4A3 MGAT1 MS4A6A TBC1D2 SIRPA SLC2A5 PPT1 SPIRE1 ATP6AP1 S100A10 PRKCD UXS1 MKRN2 LYPLA1 HEXB LYZ TMEM121B EIF4E3 TK2 AC008592.3
RP4-777O23.3 ARID3A EPHA1 SSR4 CD302 TOR4A NMB SRGN OTULINL ZNF296 DNTTIP1 TSHZ3 TMSB4X TRIM36 TMEM38A QSOX1 BRI3 MYBPH EIF3CL DBP WDR1 VPS26C UBXN11 MT1F MSN
MARK2 EIF2S3 CCNYL1 SLC46A2 NPC2 CTNNBIP1 FGF23 CD300C PTGER2 NAA80 GUSB VAMP5 COMMD9 TMEM216 RP11-977G19.10 S100A6 PLEKHA2 SEC63 ACTG1 SNX21 VIM CTD-2192J16.22 GPR27 BPI ADAP2
